Gene list: CPC006 PC3 24H-mk-0591-80.0
Species: Homo sapiens
Database: Enrichr library LINCS L1000 Chem Pert
Set type: genes differentially expressed after treatment with a drug or compound
Resource: https://clue.io/

Up-regulated or higher (144):
ABCA1, ACTG1, ADAM10, ADCY2, ADCYAP1, ADH5, AKR1C2, ALDH1L1, AMDHD2, ANKRD12, ANP32A, AP1S1, APOE, AQP1, ARHGAP28, ARID5A, ASAP1, ASB4, ASRGL1, ATP11A, ATP2C1, B9D2, BCKDK, BCL10, BCR,
C11ORF48, C1orf56, C2CD5, C5, CACNA1D, CAMSAP2, CASKIN2, CAV2, CBLL1, CCDC22, CCL25, CCND2, CD40, CD55, CD81, CDH3, CDHR1, CEP76, CFH, CHRNA9, CLN3, CNTN1, COL1A1, COL8A2, CPA4,
CPD, CPED1, CRLF2, CROCC, CTRB2, CXXC1, CYLD, CYP2J2, CYP2R1, CYP2W1, DAPK1, DCAF10, DCAF11, DDX18, DMRT1, DNAH9, DNMT3L, DPM2, DRD2, DSG2, DYNC2LI1, EDA, EHD1, EI24, ELAVL1,
EMC7, EMX1, ENTREP3, EP300, EPOR, ERGIC3, ERLIN1, EZH1, FBXO9, FNDC3A, FOXRED2, FRY, FSCN1, FUT1, GAL3ST1, GALNT1, GAS2, GDI2, GPR107, GRB10, GREM2, GRID2, GRIK1, GRM4, GTSE1,
GZMA, H3C3, HCRT, HECW1, HEMK1, HLA-DRA, HNF4G, HS2ST1, HSD17B11, JUN, KIF2C, LINC03124, MAIP1, MNAT1, NOSIP, NOTCH1, PCK2, PHKB, POLD4, POLE2, PRKAG2, PROS1, PSMG1, PTK2B, PYGL,
RAD50, RBM15B, RFC5, RPS6KA1, RRP8, SNCA, SORBS3, STXBP2, TAF1A, TAF6, THAP11, TMEM230, TRAP1, TRAPPC3, TRIM13, UBE2C, UBQLN2, UNC93B1, VWA7

Down-regulated or lower (188):
HPGDS, GRN, COX5B, CNTLN, GTF2A1, CASK, CALD1, FCAR, CDC16, ATRX, PGGT1B, KATNA1, AGGF1, PAFAH1B1, PTK2, EIF4E2, DEGS1, CNOT2, USP7, JMJD6, PUF60, SPAG7, ITGB5, CCNK, DBN1,
EIF4G1, ELMO1, FUBP1, CCZ1, FOLH1, PDE4DIP, EPHA4, KIFBP, COL5A1, KPNA6, CDKL5, DCAKD, FGF18, FZD7, MAPKAPK2, PSME2, ASB1, NENF, GFI1B, NR4A2, LSR, COPB2, ANO10, PIGH, DLK2,
KIF14, EID1, ZDHHC6, PRUNE1, TRAPPC6A, EHMT1, CDC42EP3, DUSP3, FMO5, CCL5, ARL1, PHGDH, PPP2R5B, CHRNA4, DLX4, PTPRC, WASF3, CD86, HROB, ANKHD1, COL4A6, HPCA, ACTR5, FXYD3, APAF1,
SACK1E, GPX7, OXCT1, RAB11B, MBTPS1, CNIH1, MROH9, GUCY1A2, H2AC4, OR7A5, GPLD1, CRYBB1, COMMD8, ADGRE3, CNOT4, MELK, IKBKE, SMIM2, STK38, ARHGAP19, TIMM17B, GABRA5, EPS8L2, KLF9, PRPF18,
CCT8L2, LHCGR, AURKA, H2AC6, ANXA3, H2AZ2, LAMA3, BTBD7, BTN3A1, ADGRB3, CD47, MYL9, CAPRIN1, ZSCAN2, ADCY1, ANKRD12, P2RY2, EED, POLR2K, EFHC1, ADAM5, FRAT2, GABBR1, IPO9, CYP2C9,
COL16A1, NPRL3, GPR161, CHRNA3, RBCK1, CACNG2, KAT8, DRAM1, STAT5B, MAPKAPK5, CACNG1, TUBB6, CCL8, CENPA, ADRB2, FLJ11292, RAB31, GMIP, GABRG2, IFFO1, LYRM1, ANKRD27, CMA1, DDOST, ZSCAN18,
APPBP2, DDX5, DAXX, FGFR3, NTRK2, MARCKS, BCL6, ACTB, DRP2, H2AC8, COX6A1, ASNS, GRK3, PEX11A, FERMT2, COL10A1, ASB8, CDH18, BCAR3, RAB27A, DUSP7, CHI3L1, ATP8B4, GOLPH3, NR0B2,
CD80, AMD1, ALOX12B, AMH, CADM4, ZC2HC1C, CES3, P2RY14, CTSE, ANXA2, BCLAF1, CYLD, EGFR
